CRCGN013_HEPG2_24H:C01
Homo sapiens, Harmonizome dataset Carcinogenome Chemical Perturbation Carcinogenicity Signatures

4-nitroanthranilic acid 40.6 um perturbation at 24 h in HEPG2 (Carcinogenome)

Set type: small molecule perturbation
Association: gene-small molecule perturbation associations by differential expression of gene following small molecule perturbation
Measurement: gene expression by L1000 assay

Increased expression (24):
HERC6, ABCC5, LAGE3, CYCS, FOS, VAV3, HLA-DMA, NUDT9, IFIT1, SFTPB, FASTKD5, C2CD2, TCTA, CHAC1, SHB, FCHO1, IKBKE, CXCR4, TBP, DYRK3, ABHD6, OAS3, ATP11B, MMP2

Decreased expression (24):
PPP2R5E, POLR2I, CASP7, THAP11, INPP1, IARS2, PCNA, CDKN1B, TXNDC9, KDM3A, YTHDF1, SLC7A5, LOC124907782, MAPK13, HMGCS1, NRIP1, OXA1L, DHRS7, NGRN, DUSP6, FGFR4, PCK2, MTA1, CCNB1
